Organism: Homo sapiens
Source: Enrichr library LINCS L1000 Chem Pert
Set type: genes differentially expressed after treatment with a drug or compound
Resource: https://clue.io/

Up-regulated or higher (48):
- SQOR (sulfide quinone oxidoreductase)
- PROM1 (prominin 1)
- IFNGR1 (interferon gamma receptor 1)
- DTNA (dystrobrevin alpha)
- ZNF586 (zinc finger protein 586)
- CCHCR1 (coiled-coil alpha-helical rod protein 1)
- APOE (apolipoprotein E)
- C6orf62 (chromosome 6 open reading frame 62)
- ATRX (ATRX chromatin remodeler)
- MPP3 (MAGUK p55 scaffold protein 3)
- ODR4 (odr-4 GPCR localization factor homolog)
- AMDHD2 (amidohydrolase domain containing 2)
- ZWINT (ZW10 interacting kinetochore protein)
- KRT31 (keratin 31)
- FAM53B (family with sequence similarity 53 member B)
- CXXC1 (CXXC finger protein 1)
- SYNRG (synergin gamma)
- BMAL1 (basic helix-loop-helix ARNT like 1)
- HAVCR1 (hepatitis A virus cellular receptor 1)
- NPRL3 (NPR3 like, GATOR1 complex subunit)
- MNAT1 (MNAT1 component of CDK activating kinase)
- CACNB2 (calcium voltage-gated channel auxiliary subunit beta 2)
- EIF2B3 (eukaryotic translation initiation factor 2B subunit gamma)
- EI24 (EI24 autophagy associated transmembrane protein)
- WASHC4 (WASH complex subunit 4)
- KSR1 (kinase suppressor of ras 1)
- BSPRY (B-box and SPRY domain containing)
- PHGDH (phosphoglycerate dehydrogenase)
- IQCK (IQ motif containing K)
- CDC45 (cell division cycle 45)
- P4HA2 (prolyl 4-hydroxylase subunit alpha 2)
- ADAMTS7 (ADAM metallopeptidase with thrombospondin type 1 motif 7)
- IGFBP1 (insulin like growth factor binding protein 1)
- GABBR2 (gamma-aminobutyric acid type B receptor subunit 2)
- ISYNA1 (inositol-3-phosphate synthase 1)
- PMP22 (peripheral myelin protein 22)
- ATXN10 (ataxin 10)
- AGER (advanced glycosylation end-product specific receptor)
- FEZ2 (fasciculation and elongation protein zeta 2)
- DEFB1 (defensin beta 1)
- PTK2B (protein tyrosine kinase 2 beta)
- BTD (biotinidase)
- KLHL21 (kelch like family member 21)
- PSG1 (pregnancy specific beta-1-glycoprotein 1)
- SLC35A1 (solute carrier family 35 member A1)
- ICAM1 (intercellular adhesion molecule 1)
- IFNA2 (interferon alpha 2)
- HUNK (hormonally up-regulated Neu-associated kinase)

Down-regulated or lower (29):
CHIC2, B4GALT3, FLNA, DPT, GRM1, MAPKBP1, SESN1, FBXW10B, ZNF821, CRYZ, CIAPIN1, HFE, COL14A1, BCL7A, CACYBP, PAGR1, KYAT3, ARMH3, SPAG7, CPSF7, CD3E, CCKBR, ASGR2, CD33, DDR2,
IKBKB, CDKN2A, AQP1, AIMP2

Gene set: CPC006 HEC108 6H-piplartine-10.0
